Organism: Homo sapiens
Source: Enrichr library LINCS L1000 Chem Pert
Set type: genes differentially expressed after treatment with a drug or compound
Resource: https://clue.io/

Up-regulated or higher (98):
AAK1 ADH5 AKAP1 AKAP13 ALOX5AP ANK1 ANKRD12 AP2S1 AP3S2 APAF1 APOB ARTN ATF7IP2 BRD3OS CA4 CASKIN2 CCDC144A CD40 CD81 CDHR1 CEBPD CENPN CEP68 CEP97 CGGBP1
CLN3 CLU COMMD4 COX7C CREB1 CREBL2 CSK DCUN1D4 DDRGK1 DDX28 DECR2 DNTTIP2 DOCK6 DPT DSP DTL DTX2P1-UPK3BP1-PMS2P11 DYRK2 EHD1 ELK4 ENSA ENTREP3 EP300 ERAP1 ERLIN1
ESYT1 ETAA1 FAH FAM53B FBXO9 GLUL GNAI2 GRIK1 HAX1 HBB HS2ST1 IDUA IER3 IFI44 IGFBP1 INPP5D INPP5K INVS KATNA1 KCNQ1 LIMK2 LIN7A LSM14A MARS1 MEST
MIA2 MTCL1 NEMP1 NR0B1 NR0B2 NTRK2 NUPR1 OGG1 PCK2 PLIN3 PMAIP1 PRPF18 PSORS1C2 PTK2B RNF34 RNF39 RRAGA STX1A TNK2 UBE2C ULK2 WASHC3 ZNF10

Down-regulated or lower (61):
CCDC40 GABRE COA3 PRKCI PLSCR2 RNASEH2A NIPSNAP2 BBS4 SSBP2 TNIP1 CHGA NPEPL1 LHCGR UGDH RREB1 CCHCR1 TBPL1 FBN1 SLC38A6 CCDC33 IER3IP1 SLC38A7 BTD ARFIP1 BZW1
COBLL1 PODXL VCAN REEP4 COASY LOXL3 ARHGAP35 PMEPA1 PKLR DPP6 CPNE3 ERC2 ACKR1 GART BMP1 LDAH SMNDC1 SKIC2 HGFAC PRKACA UBE3C ZNF83 CARS2 CUL4B ACTB
ZMYM2 PLP1 ZNF839 ATG3 SLC29A1 SMARCC1 ZNF821 CLTB HEMK1 ATP5F1D RBMS1

Set: CPC006 PL21 6H-retinoic acid-40.0
